CPC006 SW948 6H-manumycin a-10.0
Homo sapiens, Enrichr library LINCS L1000 Chem Pert

Set type: genes differentially expressed after treatment with a drug or compound
Resource: https://clue.io/

Up-regulated or higher (147):
- AASS (aminoadipate-semialdehyde synthase)
- ADA (adenosine deaminase)
- ADH5 (alcohol dehydrogenase 5 (class III), chi polypeptide)
- ADRA1A (adrenoceptor alpha 1A)
- AKAP8L (A-kinase anchoring protein 8 like)
- ANKRA2 (ankyrin repeat family A member 2)
- AP1M2 (adaptor related protein complex 1 subunit mu 2)
- APEH (acylaminoacyl-peptide hydrolase)
- APOE (apolipoprotein E)
- ARHGAP28 (Rho GTPase activating protein 28)
- ARHGEF3 (Rho guanine nucleotide exchange factor 3)
- ARL2BP (ARF like GTPase 2 binding protein)
- ASB4 (ankyrin repeat and SOCS box containing 4)
- BCL7C (BAF chromatin remodeling complex subunit BCL7C)
- BIRC3 (baculoviral IAP repeat containing 3)
- BTD (biotinidase)
- CAPZA2 (capping actin protein of muscle Z-line subunit alpha 2)
- CCL25 (C-C motif chemokine ligand 25)
- CCND1 (cyclin D1)
- CCND2 (cyclin D2)
- CD44 (CD44 molecule (IN blood group))
- CD86 (CD86 molecule)
- CDHR1 (cadherin related family member 1)
- CEP68 (centrosomal protein 68)
- CILP (cartilage intermediate layer protein)
- CLEC16A (C-type lectin domain containing 16A)
- CLU (clusterin)
- COCH (cochlin)
- COL4A3 (collagen type IV alpha 3 chain)
- COQ8A (coenzyme Q8A)
- DCN (decorin)
- DDX28 (DEAD-box helicase 28)
- DDX31 (DEAD-box helicase 31)
- DICER1 (dicer 1, ribonuclease III)
- DPM2 (dolichyl-phosphate mannosyltransferase subunit 2, regulatory)
- EHD2 (EH domain containing 2)
- EI24 (EI24 autophagy associated transmembrane protein)
- ENSA (endosulfine alpha)
- EPHB2 (EPH receptor B2)
- EPS15 (epidermal growth factor receptor pathway substrate 15)
- ERLIN1 (ER lipid raft associated 1)
- EXT1 (exostosin glycosyltransferase 1)
- FAM131B (family with sequence similarity 131 member B)
- FN1 (fibronectin 1)
- FOXC2 (forkhead box C2)
- GAS2 (growth arrest specific 2)
- GFI1 (growth factor independent 1 transcriptional repressor)
- GNAT1 (G protein subunit alpha transducin 1)
- HAX1 (HCLS1 associated protein X-1)
- HBB (hemoglobin subunit beta)
- HEBP1 (heme binding protein 1)
- HLTF (helicase like transcription factor)
- HSP90B1 (heat shock protein 90 beta family member 1)
- HSPG2 (heparan sulfate proteoglycan 2)
- HTR5A (5-hydroxytryptamine receptor 5A)
- HUNK (hormonally up-regulated Neu-associated kinase)
- HUS1 (HUS1 checkpoint clamp component)
- IBTK (inhibitor of Bruton tyrosine kinase)
- IER3IP1 (immediate early response 3 interacting protein 1)
- IFI44L (interferon induced protein 44 like)
- IFNGR1 (interferon gamma receptor 1)
- IL16 (interleukin 16)
- IL17RC (interleukin 17 receptor C)
- IL27RA (interleukin 27 receptor subunit alpha)
- INHBE (inhibin subunit beta E)
- INVS (inversin)
- ITGB3 (integrin subunit beta 3)
- ITIH3 (inter-alpha-trypsin inhibitor heavy chain 3)
- ITPK1 (inositol-tetrakisphosphate 1-kinase)
- JAK3 (Janus kinase 3)
- JMJD7 (jumonji domain containing 7)
- KCNJ12 (potassium inwardly rectifying channel subfamily J member 12)
- KDM4A (lysine demethylase 4A)
- KIAA0319 (KIAA0319)
- KNG1 (kininogen 1)
- LAMB4 (laminin subunit beta 4)
- LDB3 (LIM domain binding 3)
- LSM14A (LSM14A mRNA processing body assembly factor)
- MAP2K2 (mitogen-activated protein kinase kinase 2)
- MEIS3P1 (Meis homeobox 3 pseudogene 1)
- MELK (maternal embryonic leucine zipper kinase)
- MIA2 (MIA SH3 domain ER export factor 2)
- MT1G (metallothionein 1G)
- MVB12B (multivesicular body subunit 12B)
- MYO10 (myosin X)
- NBR1 (NBR1 autophagy cargo receptor)
- NCR3 (natural cytotoxicity triggering receptor 3)
- NPHP4 (nephrocystin 4)
- NQO2 (N-ribosyldihydronicotinamide:quinone dehydrogenase 2)
- NR0B2 (nuclear receptor subfamily 0 group B member 2)
- NTRK2 (neurotrophic receptor tyrosine kinase 2)
- ODR4 (odr-4 GPCR localization factor homolog)
- OLFML2B (olfactomedin like 2B)
- OPRM1 (opioid receptor mu 1)
- OR10H2 (olfactory receptor family 10 subfamily H member 2)
- P4HA2 (prolyl 4-hydroxylase subunit alpha 2)
- PARD3 (par-3 family cell polarity regulator)
- PATJ (PATJ crumbs cell polarity complex component)
- PHGDH (phosphoglycerate dehydrogenase)
- PLP1 (proteolipid protein 1)
- PLSCR2 (phospholipid scramblase 2)
- PLXDC1 (plexin domain containing 1)
- PLXNA1 (plexin A1)
- PLXNB1 (plexin B1)
- PODXL (podocalyxin like)
- POLG2 (DNA polymerase gamma 2, accessory subunit)
- POLR3F (RNA polymerase III subunit F)
- POP5 (POP5 ribonuclease P/MRP subunit)
- POU3F2 (POU class 3 homeobox 2)
- PPFIBP2 (PPFIB scaffold protein 2)
- PPIA (peptidylprolyl isomerase A)
- PRDM5 (PR/SET domain 5)
- PRPF4 (pre-mRNA splicing tri-snRNP complex factor PRPF4)
- PRPSAP2 (phosphoribosyl pyrophosphate synthetase associated protein 2)
- PRUNE1 (prune exopolyphosphatase 1)
- PSG3 (pregnancy specific beta-1-glycoprotein 3)
- PTK2B (protein tyrosine kinase 2 beta)
- PTPN21 (protein tyrosine phosphatase non-receptor type 21)
- RFPL2 (ret finger protein like 2)
- RFX1 (regulatory factor X1)
- RGS9 (regulator of G protein signaling 9)
- RITA1 (RBPJ interacting and tubulin associated 1)
- RNASEH2A (ribonuclease H2 subunit A)
- RNF34 (ring finger protein 34)
- RPL18 (ribosomal protein L18)
- RRAGA (Ras related GTP binding A)
- RTN3 (reticulon 3)
- SLC26A1 (solute carrier family 26 member 1)
- SLC29A1 (solute carrier family 29 member 1 (Augustine blood group))
- SLC30A10 (solute carrier family 30 member 10)
- SNHG20 (small nucleolar RNA host gene 20)
- SPINK2 (serine peptidase inhibitor Kazal type 2)
- SPPL2B (signal peptide peptidase like 2B)
- SQLE (squalene epoxidase)
- SRPK3 (SRSF protein kinase 3)
- SSTR3 (somatostatin receptor 3)
- SYNGR3 (synaptogyrin 3)
- SYNRG (synergin gamma)
- TADA3 (transcriptional adaptor 3)
- TCF20 (transcription factor 20)
- TFPI (tissue factor pathway inhibitor)
- TMT1A (thiol methyltransferase 1A)
- TRAM2 (translocation associated membrane protein 2)
- UBQLN2 (ubiquilin 2)
- UTP14A (UTP14A small subunit processome component)
- WASHC3 (WASH complex subunit 3)
- ZNF586 (zinc finger protein 586)

Down-regulated or lower (117):
- ABCF3 (ATP binding cassette subfamily F member 3)
- ABHD2 (abhydrolase domain containing 2, acylglycerol lipase)
- ADAM3A (ADAM metallopeptidase domain 3A (pseudogene))
- ADGRB3 (adhesion G protein-coupled receptor B3)
- ADM (adrenomedullin)
- AKR1C1 (aldo-keto reductase family 1 member C1)
- AKT1 (AKT serine/threonine kinase 1)
- AKT3 (AKT serine/threonine kinase 3)
- AP3S2 (adaptor related protein complex 3 subunit sigma 2)
- APOBR (apolipoprotein B receptor)
- AQP1 (aquaporin 1 (Colton blood group))
- ARID5B (AT-rich interaction domain 5B)
- ASAP3 (ArfGAP with SH3 domain, ankyrin repeat and PH domain 3)
- ASMTL-AS1 (ASMTL antisense RNA 1)
- ASPH (aspartate beta-hydroxylase)
- ATG3 (autophagy related 3)
- ATP6V0A2 (ATPase H+ transporting V0 subunit a2)
- ATP6V1D (ATPase H+ transporting V1 subunit D)
- ATXN7L1 (ataxin 7 like 1)
- B3GALT4 (beta-1,3-galactosyltransferase 4)
- B4GALT1 (beta-1,4-galactosyltransferase 1)
- B4GALT3 (beta-1,4-galactosyltransferase 3)
- BAIAP3 (BAI1 associated protein 3)
- BCAT1 (branched chain amino acid transaminase 1)
- BEND5 (BEN domain containing 5)
- BLOC1S1 (biogenesis of lysosomal organelles complex 1 subunit 1)
- BMP1 (bone morphogenetic protein 1)
- C10orf95 (chromosome 10 open reading frame 95)
- CACNB1 (calcium voltage-gated channel auxiliary subunit beta 1)
- CAPRIN2 (caprin family member 2)
- CCDC33 (coiled-coil domain containing 33)
- CCDC85B (coiled-coil domain containing 85B)
- CCL5 (C-C motif chemokine ligand 5)
- CCN2 (cellular communication network factor 2)
- CCT3 (chaperonin containing TCP1 subunit 3)
- CD209 (CD209 molecule)
- CDC14B (cell division cycle 14B)
- CDC5L (cell division cycle 5 like)
- CDKN2D (cyclin dependent kinase inhibitor 2D)
- CDV3 (CDV3 homolog)
- CHD3 (chromodomain helicase DNA binding protein 3)
- CHI3L1 (chitinase 3 like 1)
- CHIC2 (cysteine rich hydrophobic domain 2)
- CHKA (choline kinase alpha)
- CHPF2 (chondroitin polymerizing factor 2)
- CHRNG (cholinergic receptor nicotinic gamma subunit)
- CIB2 (calcium and integrin binding family member 2)
- CLCN6 (Cl-/H+ antiporter 6)
- CLIP1 (CAP-Gly domain containing linker protein 1)
- CNTNAP1 (contactin associated protein 1)
- COMT (catechol-O-methyltransferase)
- COPB2 (coat protein complex I subunit beta 2)
- CRB1 (crumbs cell polarity complex component 1)
- CRYZ (crystallin zeta)
- CTNNA1 (catenin alpha 1)
- CTSD (cathepsin D)
- CYFIP2 (cytoplasmic FMR1 interacting protein 2)
- CYTL1 (cytokine like 1)
- DAG1 (dystroglycan 1)
- DAXX (death domain associated protein)
- DDX17 (DEAD-box helicase 17)
- DEGS1 (delta 4-desaturase, sphingolipid 1)
- DICER1 (dicer 1, ribonuclease III)
- DOK4 (docking protein 4)
- EHD1 (EH domain containing 1)
- EHMT1 (euchromatic histone lysine methyltransferase 1)
- EIF1AX (eukaryotic translation initiation factor 1A X-linked)
- ELAVL4 (ELAV like RNA binding protein 4)
- EMC7 (ER membrane protein complex subunit 7)
- EPRS1 (glutamyl-prolyl-tRNA synthetase 1)
- ERAP1 (endoplasmic reticulum aminopeptidase 1)
- ERBB3 (erb-b2 receptor tyrosine kinase 3)
- EVC (EvC ciliary complex subunit 1)
- FERMT2 (FERM domain containing kindlin 2)
- FEZ2 (fasciculation and elongation protein zeta 2)
- FHL1 (four and a half LIM domains 1)
- FMO2 (flavin containing dimethylaniline monoxygenase 2)
- GABRA4 (gamma-aminobutyric acid type A receptor subunit alpha4)
- GABRR2 (gamma-aminobutyric acid type A receptor subunit rho2)
- GFPT1 (glutamine--fructose-6-phosphate transaminase 1)
- GGA1 (golgi associated, gamma adaptin ear containing, ARF binding protein 1)
- GLB1L (galactosidase beta 1 like)
- GRIN1 (glutamate ionotropic receptor NMDA type subunit 1)
- H2BC12L (H2B clustered histone 12 like)
- H2BC5 (H2B clustered histone 5)
- HESX1 (HESX homeobox 1)
- HLA-DRA (major histocompatibility complex, class II, DR alpha)
- HOOK1 (hook microtubule tethering protein 1)
- HOXB6 (homeobox B6)
- HRK (harakiri, BCL2 interacting protein)
- IQGAP1 (IQ motif containing GTPase activating protein 1)
- JMJD6 (jumonji domain containing 6, arginine demethylase and lysine hydroxylase)
- LINC00652 (long independently transcribed non-coding RNA 652)
- LINC01565 (long independently transcribed non-coding RNA 1565)
- LSR (lipolysis stimulated lipoprotein receptor)
- MISP (mitotic spindle positioning)
- MYBL2 (MYB proto-oncogene like 2)
- MYL9 (myosin light chain 9)
- PAK6 (p21 (RAC1) activated kinase 6)
- PHKB (phosphorylase kinase regulatory subunit beta)
- POP4 (POP4 ribonuclease P/MRP subunit)
- PUM2 (pumilio RNA binding family member 2)
- RBM6 (RNA binding motif protein 6)
- RUVBL1 (RuvB like AAA ATPase 1)
- RXYLT1 (ribitol xylosyltransferase 1)
- SINHCAF (SIN3-HDAC complex associated factor)
- SLC25A16 (solute carrier family 25 member 16)
- SLC25A5 (solute carrier family 25 member 5)
- SMNDC1 (survival motor neuron domain containing 1)
- SPAG7 (sperm associated antigen 7)
- ST6GAL1 (ST6 beta-galactoside alpha-2,6-sialyltransferase 1)
- STAT5B (signal transducer and activator of transcription 5B)
- STK10 (serine/threonine kinase 10)
- TMEM230 (transmembrane protein 230)
- VAV3 (vav guanine nucleotide exchange factor 3)
- VPS72 (vacuolar protein sorting 72 homolog)
- XBP1 (X-box binding protein 1)
